Gene list: Entecavir (monohydrate)_RKO
Species: Homo sapiens
Database: Harmonizome dataset Tahoe Therapeutics Tahoe 100M Perturbation Atlas
Description: Entecavir (monohydrate) perturbation in RKO cell line (Tahoe Therapeutics)
Set type: drug perturbation
Association: gene-drug perturbation associations by differential expression of gene following drug perturbation
Measurement: gene expression by RNA-seq

Increased expression (100):
RPL35A USP3 MT2A ERO1A TMBIM6 POLR2A BIRC6 ZNF292 LOC112694756 MKLN1 DIAPH3 IARS1 PSME4 PCBP2 PHIP SMURF2 EIF1 RPL23 ATP13A3 S100A2 RBM25 HMGA1 BLZF1 RBPJ UBE2D3
RPLP1 BHLHE40 SERPINE1 PTK2 RB1CC1 CNOT2 PPP2R2A ELL2 RAB7A MIS18BP1 TNFRSF10B HLA-A RLF RPL36 ZFAND3 TMSB10 NAMPT PTBP2 NIPBL MTF2 NUP58 B2M RPL30 PSMD14 RPLP0
TIMP1 CCNL1 DHX15 ROCK1 PARD3 POU2F1 SREK1 WSB1 TXNRD1 FOXO3 KIF20B PCNX1 TMEM87A TPI1 SMC4 PAN3 OLA1 RBM39 FXR1 HNRNPD NPEPPS RPS21 RNF145 MYL12B MED13
ECT2 UQCRB TSC22D2 TRA2A RPL13A CDC73 NOP58 WDR43 RRAS2 RHOA RPS4X RSRC2 EWSR1 EGLN1 LAMB3 PFN1 RNF168 EIF3E RAP1B GAPVD1 FANCI DEK RTN4 EPB41L2 AP3B1

Decreased expression (100):
SEMA3A, FRMD6, ARHGAP22, ZNF438, HSP90B1, HSPA5, FRMD4A, RPS2, NABP1, ABL2, HMGA2, EXT1, SLC38A2, AKAP12, IMMP2L, DLC1, RPL7, MTAP, AHNAK, SET, ADAMTS6, SAMD4A, STC1, RPL3, EFNB2,
CLTC, TTR, NPM1, TM4SF1, ASPH, HDAC9, NAV3, MACF1, HSPA8, CAPRIN2, CANX, PITPNC1, DNAJC5, SPTAN1, PAPOLA, WNT2B, SP100, TPM4, GFPT2, INTS6, MTHFD1L, EEF2, ANKIB1, NAV2, TPM3,
TFPI, GOLGB1, ARHGEF12, HSPA9, MAPKAP1, CUX1, HNRNPA2B1, RPS18, PHC2, RPL7A, ITPR2, TAS2R14, PCNX4, HIVEP2, PDE4D, TASOR2, PTMA, PGK1, EEF1A1, BPTF, MYH9, ZSWIM6, UBC, ASAP1, EIF3A,
RPL4, FLNB, WNK1, TAOK1, PDIA6, HERC4, SETX, TRIM44, LRRFIP1, DST, STK4, ZNF706, EIF4G3, SGMS2, RPL17-C18orf32, ALCAM, ACTR2, HSP90AB1, TAF15, ASAP2, AEBP2, DSG2, PRKCE, PTPRG, ATM
